Silenced gene: INCA1
Species: Homo sapiens
Database: CM4AI KOLF21J CRISPRi Gene Perturbation Atlas, Harmonizome

Up-regulated genes (223):
NEIL3, ADCY10, RARRES2, RBM47, TLR1, BIN2, MEIS1, PRICKLE4, MYMK, GPR176, LY6H, UTS2B, TNFSF14, SMYD1, NIM1K, ERO1A, SLC17A3, IL20RB, LOC128125816, UTS2, CYRIA, RAB36, ANKRD30B, PCDHB10, TAF9B,
IMPG1, GATA2, ZMYND15, LRRTM4, ERVV-1, PCK1, PDK4, RD3, B4GALNT1, EPGN, SPINK7, SRL, GUCY1A1, EEF2K, PLET1, APOBEC4, RCOR3, COX8A, PRG2, MROH2B, THTPA, PDYN, SIX3, ALOXE3, PDE1B,
AOC1, PSG3, TACR2, CYP4B1, FBLN2, LRTM2, MYBPC3, APOD, RNPS1, STYXL2, TCIM, DHRSX, SIPA1L2, DROSHA, CT55, FCMR, TNIP3, KLHL6, CCL5, COLGALT2, SOAT2, TPTE, TRARG1, OR52E5, KIF2C,
POU4F1, DCDC1, MAST4, TG, AOC2, SFTA2, PDC, ASAH2, BFSP2, CD5, SLFN14, SYDE2, OR3A1, PRODH2, CHD5, PABPC3, GNAT3, TCAIM, PHGR1, DYNLL2, MROH2A, SLAIN2, MMRN1, RAB7B, UNCX,
SMYD4, DDN, CLEC20A, EPHB3, HMCN1, POLR3F, ASS1, LTO1, PADI1, PRSS33, MUC20, ACOT12, GYPB, CHRM3, HRNR, SH3TC2, TLR6, MEP1A, WNT8B, CCDC166, ITGAL, OR51B5, DISP2, PTK6, MPL,
TWIST1, SPATA31H1, METAP1, SMIM35, SNTN, ZC3HC1, LSM10, MS4A5, HAS1, BTNL9, CFAP206, FBXO8, EXT1, SERTM2, OXGR1, DLGAP5, DHRS7C, ZNF576, CCZ1, UGGT2, ZNF132, MS4A4E, CACNG3, SACK1A, SPMAP1,
PCDHGA2, NRGN, CCR1, SFTPB, ASGR2, ALX1, TSGA13, NGB, C1QTNF1, SAMD4A, ADCY4, GPR68, ST14, GFI1B, BPIFB1, GRPEL1, CER1, TMPRSS11F, CIMIP2B, SUN5, EXOC3L4, FAM107B, ZNF831, OR13C3, SLITRK1,
ST3GAL3, PNPO, C16orf78, PCDHGA4, SPAG8, LOC101929614, INHBC, ZNF607, AMDHD1, KRT33B, ELSPBP1, TMEM268, CXCR5, TIMM8A, RAPGEF4, YAE1, IL1B, MBTD1, TMEM128, PIH1D2, SEMA5B, GYS2, C1GALT1, TCERG1L, CHRM1,
NAT2, GCKR, CYP4Z1, ACKR5, PIKFYVE, LIPJ, H2AC1, CD27, CD79A, TSPAN8, IGFL2, TMEM179, OR2B11, GALNT15, IL10RA, COL20A1, CXCR2, GOLGA6A, MSX2, PRICKLE1, SCGB1A1, CFAP107, XKR9
